Set: CPC014 ASC 24H-p5172-10.0
Species: Homo sapiens
Database: Enrichr library LINCS L1000 Chem Pert
Set type: genes differentially expressed after treatment with a drug or compound
Resource: https://clue.io/

Up-regulated or higher (47):
ABCC6 ACOX1 ADRA1A ALG8 ANXA11 APOE APOOL AQP1 ATXN10 BCLAF1 BIRC3 CARMIL1 CDHR1 CEP97 CHIC2 CORO1A CRTC3 CRY2 CTRB2 DDX42 DRAM1 ERLIN1 EXOG FAM234B FKBP1A
GNAS GP9 HERC6 HSPA13 IL16 ITSN1 KCNK7 KIF22 LDB3 LEF1 LHX1 MDN1 MLNR NPR2 NQO2 NR3C1 PLXNA1 PTK2B QPCTL SNX7 SPINK2 SYNGR3

Down-regulated or lower (39):
ADAM17, AFF1, AHCYL2, ALDH7A1, AMACR, ATP6V1E1, BCAT2, BHLHE40, BUB1, BZW1, C11orf71, C14orf93, CASP6, CCDC59, CCL18, CD82, CDK1, COL6A1, DHDDS, DHRS7, DLEC1, EFCAB14, ELAVL4, HK2, KLHDC8A,
MPZL1, NFX1, NR4A3, NTRK2, PAK4, PGM5, PRCP, SATB1, ZNF783, ZNF787, ZNF79, ZNHIT2, ZNHIT3, ZNHIT6
